# CPC004 HCC515 6H-brompheniramine maleate-10.0

Organism: Homo sapiens
Source: Enrichr library LINCS L1000 Chem Pert
Set type: genes differentially expressed after treatment with a drug or compound
Resource: https://clue.io/

Up-regulated or higher (67):
APRT, ACKR4, CD80, IMPDH1, DEFB1, FKBP1A, BTBD2, ATF5, MARS1, AASS, ATG9A, ARFIP1, RREB1, REEP4, ADH5, GNL3L, ATP6V1D, C11orf71, MTMR1, NPEPL1, KANSL1L, BRD3OS, LAP3, PPP2R5D, NR0B1,
BTF3P11, KAZN, IFI44L, NPHP4, GAPDH, CPOX, LSM14A, PATJ, CREB3L1, TBC1D1, APOBEC3B, HBB, PIP4K2A, LGI1, IL27RA, ARHGAP33, TRIM13, HTR3A, COL4A3, CYTH1, CYP1A2, PCM1, C2orf68, HEMK1, GINS3,
MVB12B, ZNF821, CLCNKB, IL16, WASHC3, DKFZP434A062, PPP1R14B, APOBEC3A, TAF4, DPF2, KCNK15, ARID5B, PRCP, CCDC30, BEX4, AOX1, KAT8

Down-regulated or lower (32):
ADAM20, ADCY2, AGL, AMACR, ARHGAP25, ARHGAP4, ARID1A, ATF7IP, B3GNT1, BCAT1, BTD, C6orf62, CALU, CARMIL1, CD164, CD44, CDHR1, CPS1, DGCR11, DNPH1, DOCK5, DPY19L2P2, ERBIN, FAM149B1, GNAS,
HOMER2, ITFG1, KNOP1, NOX4, OR7C1, SZRD1, TNK2
